Set: AA-46-HS88_1uM
Species: Homo sapiens
Database: Harmonizome dataset NIBR DRUG-seq U2OS MoA Box Gene Expression Profiles
Description: Dose=1uM, Cilostamide, Phosphodiesterase III Inhibitors targeting PDE3A, PDE3B, ENPP3 (Novartis, 2753)
Link: https://pubchem.ncbi.nlm.nih.gov/compound/2753
Set type: drug perturbation
Association: gene-drug perturbation associations by differential expression of gene following drug perturbation
Measurement: gene expression by RNA-seq

Increased expression (5):
- RHOG (ras homolog family member G)
- GAPDH (glyceraldehyde-3-phosphate dehydrogenase)
- MRPS11 (mitochondrial ribosomal protein S11)
- PPDPF (pancreatic progenitor cell differentiation and proliferation factor)
- RPL18A (ribosomal protein L18a)

Decreased expression (3):
SDHC ATF6 SMARCC2
